Organism: Homo sapiens
Source: Enrichr library Proteomics Drug Atlas 2023
Set type: proteins whose abundance changes after treatment with a compound
Resource: https://www.nature.com/articles/s41587-022-01539-0

Up-regulated or higher (145):
- SCAMP4 (secretory carrier membrane protein 4)
- FKRP (fukutin related protein)
- VPS13D (vacuolar protein sorting 13 homolog D)
- ENPP1 (ectonucleotide pyrophosphatase/phosphodiesterase 1)
- KALRN (kalirin RhoGEF kinase)
- M1AP (meiosis 1 associated protein)
- SERPINB8 (serpin family B member 8)
- GLRX (glutaredoxin)
- ABHD3 (abhydrolase domain containing 3, phospholipase)
- ZC3H6 (zinc finger CCCH-type containing 6)
- NLRX1 (NLR family member X1)
- KDM6A (lysine demethylase 6A)
- YOD1 (YOD1 deubiquitinase)
- GLI4 (GLI family zinc finger 4)
- WDR59 (WD repeat domain 59)
- GDE1 (glycerophosphodiester phosphodiesterase 1)
- TATDN2 (TatD DNase domain containing 2)
- PDSS1 (decaprenyl diphosphate synthase subunit 1)
- PTTG1 (PTTG1 regulator of sister chromatid separation, securin)
- SEMA7A (semaphorin 7A (JohnMiltonHagen blood group))
- GM2A (ganglioside GM2 activator)
- RAB33B (RAB33B, member RAS oncogene family)
- NEK3 (NIMA related kinase 3)
- NADK (NAD kinase)
- SLC67A1 (solute carrier family 67 member 1)
- CDS2 (CDP-diacylglycerol synthase 2)
- S100A2 (S100 calcium binding protein A2)
- CAMKMT (calmodulin-lysine N-methyltransferase)
- PIP (prolactin induced protein)
- PABPC1 (poly(A) binding protein cytoplasmic 1)
- FTH1 (ferritin heavy chain 1)
- NES (nestin)
- LYSMD3 (LysM domain containing 3)
- TBC1D1 (TBC1 domain family member 1)
- SATB1 (SATB homeobox 1)
- HYLS1 (HYLS1 centriolar and ciliogenesis associated)
- SHROOM3 (shroom family member 3)
- THAP4 (THAP domain containing 4)
- RNF41 (ring finger protein 41)
- CTSV (cathepsin V)
- CDC25B (cell division cycle 25B)
- CBR1 (carbonyl reductase 1)
- PRR3 (proline rich 3)
- TRIM37 (tripartite motif containing 37)
- GPAT4 (glycerol-3-phosphate acyltransferase 4)
- TRIM29 (tripartite motif containing 29)
- LRR1 (leucine rich repeat protein 1)
- ZER1 (zyg-11 related cell cycle regulator)
- EPS8L1 (EPS8 signaling adaptor L1)
- SLC1A1 (solute carrier family 1 member 1)
- PCGF6 (polycomb group ring finger 6)
- ZNF525 (zinc finger protein 525)
- TBC1D22B (TBC1 domain family member 22B)
- GNAQ (G protein subunit alpha q)
- YBX3 (Y-box binding protein 3)
- INPP5J (inositol polyphosphate-5-phosphatase J)
- ENOX1 (ecto-NOX disulfide-thiol exchanger 1)
- GXYLT1 (glucoside xylosyltransferase 1)
- GLCE (glucuronic acid epimerase)
- DNAH12 (dynein axonemal heavy chain 12)
- SUPT7L (SPT7 like, STAGA complex subunit gamma)
- RPE (ribulose-5-phosphate-3-epimerase)
- NOP10 (NOP10 ribonucleoprotein)
- KLK6 (kallikrein related peptidase 6)
- RPL10 (ribosomal protein L10)
- AAMDC (adipogenesis associated Mth938 domain containing)
- EEF1AKMT2 (EEF1A lysine methyltransferase 2)
- SLC25A46 (solute carrier family 25 member 46)
- HMOX1 (heme oxygenase 1)
- ARHGAP44 (Rho GTPase activating protein 44)
- ATP7A (ATPase copper transporting alpha)
- CISD3 (CDGSH iron sulfur domain 3)
- ZBTB7A (zinc finger and BTB domain containing 7A)
- NDUFAB1 (NADH:ubiquinone oxidoreductase subunit AB1)
- RPL15 (ribosomal protein L15)
- BAHD1 (bromo adjacent homology domain containing 1)
- WHAMM (WASP homolog associated with actin, golgi membranes and microtubules)
- ARL4C (ARF like GTPase 4C)
- FTL (ferritin light chain)
- BHLHA15 (basic helix-loop-helix family member a15)
- SAP30 (Sin3A associated protein 30)
- IMPA2 (inositol monophosphatase 2)
- ANAPC16 (anaphase promoting complex subunit 16)
- OSGEPL1 (O-sialoglycoprotein endopeptidase like 1)
- RBX1 (ring-box 1)
- NDST1 (N-deacetylase and N-sulfotransferase 1)
- RAC3 (Rac family small GTPase 3)
- ATXN3 (ataxin 3)
- HLA-B (major histocompatibility complex, class I, B)
- MBOAT2 (membrane bound glycerophospholipid O-acyltransferase 2)
- MAFK (MAF bZIP transcription factor K)
- CCDC102A (coiled-coil domain containing 102A)
- PEX6 (peroxisomal biogenesis factor 6)
- GLUL (glutamate-ammonia ligase)
- CST6 (cystatin E/M)
- MARVELD3 (MARVEL domain containing 3)
- CLN3 (CLN3 lysosomal/endosomal transmembrane protein, battenin)
- TYMP (thymidine phosphorylase)
- UGT8 (UDP glycosyltransferase 8)
- BCAR3 (BCAR3 adaptor protein, NSP family member)
- MLF1 (myeloid leukemia factor 1)
- RUSC1 (RUN and SH3 domain containing 1)
- CMC1 (C-X9-C motif containing 1)
- CPEB4 (cytoplasmic polyadenylation element binding protein 4)
- PAQR4 (progestin and adipoQ receptor family member 4)
- HBA1 (hemoglobin subunit alpha 1)
- PACS2 (phosphofurin acidic cluster sorting protein 2)
- HELB (DNA helicase B)
- CPN1 (carboxypeptidase N subunit 1)
- PTBP1 (polypyrimidine tract binding protein 1)
- CYB5R2 (cytochrome b5 reductase 2)
- ECM1 (extracellular matrix protein 1)
- TRIM3 (tripartite motif containing 3)
- LYRM4 (LYR motif containing 4)
- PRXL2C (peroxiredoxin like 2C)
- HLA-F (major histocompatibility complex, class I, F)
- SLC38A10 (solute carrier family 38 member 10)
- AREL1 (apoptosis resistant E3 ubiquitin protein ligase 1)
- DERPC (DERPC proline and glycine rich nuclear protein)
- PROSER3 (proline and serine rich 3)
- USP38 (ubiquitin specific peptidase 38)
- UCK1 (uridine-cytidine kinase 1)
- PIK3C2B (phosphatidylinositol-4-phosphate 3-kinase catalytic subunit type 2 beta)
- HSPA1L (heat shock protein family A (Hsp70) member 1 like)
- DROSHA (drosha ribonuclease III)
- MERTK (MER proto-oncogene, tyrosine kinase)
- DBNL (drebrin like)
- CYP4F11 (cytochrome P450 family 4 subfamily F member 11)
- AZGP1 (alpha-2-glycoprotein 1, zinc-binding)
- RNF141 (ring finger protein 141)
- TRIM36 (tripartite motif containing 36)
- GALNT14 (polypeptide N-acetylgalactosaminyltransferase 14)
- MIS12 (MIS12 kinetochore complex component)
- PDE9A (phosphodiesterase 9A)
- RASSF3 (Ras association domain family member 3)
- RASSF7 (Ras association domain family member 7)
- TXNRD1 (thioredoxin reductase 1)
- CYTH1 (cytohesin 1)
- KLHL23 (kelch like family member 23)
- OTC (ornithine transcarbamylase)
- GAS2L1 (growth arrest specific 2 like 1)
- ZNF165 (zinc finger protein 165)
- CSRNP2 (cysteine and serine rich nuclear protein 2)
- H1-0 (H1.0 linker histone)
- ZFP1 (ZFP1 zinc finger protein)

Down-regulated or lower (145):
- RBCK1 (RANBP2-type and C3HC4-type zinc finger containing 1)
- EWSR1 (EWS RNA binding protein 1)
- YIF1A (Yip1 interacting factor homolog A, membrane trafficking protein)
- KMT2B (lysine methyltransferase 2B)
- SLC26A6 (solute carrier family 26 member 6)
- REV3L (REV3 like, DNA directed polymerase zeta catalytic subunit)
- HECA (HECA ribonucleoprotein granule regulator)
- COX7A2 (cytochrome c oxidase subunit 7A2)
- MAP4K2 (mitogen-activated protein kinase kinase kinase kinase 2)
- B2M (beta-2-microglobulin)
- MINDY4 (MINDY lysine 48 deubiquitinase 4)
- ELOC (elongin C)
- HIVEP1 (HIVEP zinc finger 1)
- BET1L (Bet1 golgi vesicular membrane trafficking protein like)
- NRIP1 (nuclear receptor interacting protein 1)
- VTA1 (vesicle trafficking 1)
- COXFA4 (cytochrome c oxidase associated subunit FA4)
- ZDHHC2 (zDHHC palmitoyltransferase 2)
- SPRYD7 (SPRY domain containing 7)
- PARP9 (poly(ADP-ribose) polymerase family member 9)
- COX6B1 (cytochrome c oxidase subunit 6B1)
- COP1 (COP1 E3 ubiquitin ligase)
- LARP6 (La ribonucleoprotein 6, translational regulator)
- ADPRH (ADP-ribosylarginine hydrolase)
- IDI1 (isopentenyl-diphosphate delta isomerase 1)
- PIP5K1C (phosphatidylinositol-4-phosphate 5-kinase type 1 gamma)
- DIXDC1 (DIX domain containing 1)
- PIGW (phosphatidylinositol glycan anchor biosynthesis class W)
- ALAS1 (5'-aminolevulinate synthase 1)
- C2CD2L (C2CD2 like)
- PDIK1L (PDLIM1 interacting kinase 1 like)
- GCSH (glycine cleavage system protein H)
- MDK (midkine)
- KAT6B (lysine acetyltransferase 6B)
- CACNA1A (calcium voltage-gated channel subunit alpha1 A)
- FKBP1A (FKBP prolyl isomerase 1A)
- TCEAL4 (transcription elongation factor A like 4)
- FAR1 (fatty acyl-CoA reductase 1)
- ABCD4 (ATP binding cassette subfamily D member 4)
- SPRED2 (sprouty related EVH1 domain containing 2)
- EPHB3 (EPH receptor B3)
- PET100 (PET100 cytochrome c oxidase chaperone)
- RNF138 (ring finger protein 138)
- MARCHF7 (membrane associated ring-CH-type finger 7)
- CAND2 (cullin associated and neddylation dissociated 2 (putative))
- ZCCHC10 (zinc finger CCHC-type containing 10)
- NUS1 (NUS1 dehydrodolichyl diphosphate synthase subunit)
- FAM171A1 (family with sequence similarity 171 member A1)
- ARSD (arylsulfatase D)
- ETFDH (electron transfer flavoprotein dehydrogenase)
- CIRBP (cold inducible RNA binding protein)
- CCDC158 (coiled-coil domain containing 158)
- HIPK3 (homeodomain interacting protein kinase 3)
- ZNF776 (zinc finger protein 776)
- SASH1 (SAM and SH3 domain containing 1)
- SETD6 (SET domain containing 6, protein lysine methyltransferase)
- ZNF800 (zinc finger protein 800)
- RNF146 (ring finger protein 146)
- PDE4A (phosphodiesterase 4A)
- LIMS1 (LIM zinc finger domain containing 1)
- LMTK2 (lemur tail kinase 2)
- TEAD1 (TEA domain transcription factor 1)
- LRRC8D (leucine rich repeat containing 8 VRAC subunit D)
- ADGRL1 (adhesion G protein-coupled receptor L1)
- RDH10 (retinol dehydrogenase 10)
- SIAE (sialic acid acetylesterase)
- RRAGB (Ras related GTP binding B)
- CD99 (CD99 molecule (Xg blood group))
- CD59 (CD59 molecule (CD59 blood group))
- ALK (ALK receptor tyrosine kinase)
- MT1X (metallothionein 1X)
- LGMN (legumain)
- SPRTN (SprT-like N-terminal domain)
- LPCAT3 (lysophosphatidylcholine acyltransferase 3)
- DKK1 (dickkopf Wnt signaling pathway inhibitor 1)
- CD151 (CD151 molecule (Raph blood group))
- ELOB (elongin B)
- LIN54 (lin-54 DREAM MuvB core complex component)
- TRIM23 (tripartite motif containing 23)
- CHML (CHM like Rab escort protein)
- ETHE1 (ETHE1 persulfide dioxygenase)
- COMMD1 (copper metabolism domain containing 1)
- GJC1 (gap junction protein gamma 1)
- CD58 (CD58 molecule)
- SIVA1 (SIVA1 apoptosis inducing factor)
- MYT1 (myelin transcription factor 1)
- DNAH9 (dynein axonemal heavy chain 9)
- PRKAB2 (protein kinase AMP-activated non-catalytic subunit beta 2)
- VEZT (vezatin, adherens junctions transmembrane protein)
- PSMG2 (proteasome assembly chaperone 2)
- LAMTOR3 (late endosomal/lysosomal adaptor, MAPK and MTOR activator 3)
- KDM5B (lysine demethylase 5B)
- MCTP2 (multiple C2 and transmembrane domain containing 2)
- ANAPC10 (anaphase promoting complex subunit 10)
- TMEM39A (transmembrane protein 39A)
- GNAI2 (G protein subunit alpha i2)
- HAX1 (HCLS1 associated protein X-1)
- BET1 (Bet1 golgi vesicular membrane trafficking protein)
- CUL7 (cullin 7)
- PDRG1 (p53 and DNA damage regulated 1)
- TMEM14C (transmembrane protein 14C)
- PLIN2 (perilipin 2)
- PLOD2 (procollagen-lysine,2-oxoglutarate 5-dioxygenase 2)
- GNPTG (N-acetylglucosamine-1-phosphate transferase subunit gamma)
- TEPSIN (TEPSIN adaptor related protein complex 4 accessory protein)
- STARD3 (StAR related lipid transfer domain containing 3)
- SDF4 (stromal cell derived factor 4)
- SCD (stearoyl-CoA desaturase)
- DCDC1 (doublecortin domain containing 1)
- SDHC (succinate dehydrogenase complex subunit C)
- COMT (catechol-O-methyltransferase)
- ZNF714 (zinc finger protein 714)
- ZFYVE21 (zinc finger FYVE-type containing 21)
- NUTF2 (nuclear transport factor 2)
- MOSPD1 (motile sperm domain containing 1)
- RAD1 (RAD1 checkpoint DNA exonuclease)
- CLDN7 (claudin 7)
- POLH (DNA polymerase eta)
- AMMECR1L (AMMECR1 like)
- MLXIPL (MLX interacting protein like)
- RBM41 (RNA binding motif protein 41)
- ADSS1 (adenylosuccinate synthase 1)
- NOAZFP (nucleolar atypical zinc finger)
- CRADD (CARD and death domain containing adaptor protein)
- POLR2K (RNA polymerase II, I and III subunit K)
- ATXN7L3B (ataxin 7 like 3B)
- MKRN1 (makorin ring finger protein 1)
- SIL1 (SIL1 nucleotide exchange factor)
- COX7A2L (cytochrome c oxidase subunit 7A2 like)
- PCGF5 (polycomb group ring finger 5)
- ZNF275 (zinc finger protein 275)
- COMMD7 (COMM domain containing 7)
- TRABD (TraB domain containing)
- LAMP2 (lysosome associated membrane protein 2)
- ELOF1 (elongation factor 1)
- GMPR (guanosine monophosphate reductase)
- ZBED2 (zinc finger BED-type containing 2)
- FHL2 (four and a half LIM domains 2)
- DONSON (DNA replication fork stabilization factor DONSON)
- AGAP2 (ArfGAP with GTPase domain, ankyrin repeat and PH domain 2)
- IPO13 (importin 13)
- ZNF317 (zinc finger protein 317)
- TXNDC12 (thioredoxin domain containing 12)
- CEP89 (centrosomal protein 89)
- GTPBP2 (GTP binding protein 2)

Gene set: MLS0315771
